Gene list: Zonisamide
Species: Homo sapiens
Database: Enrichr library Proteomics Drug Atlas 2023
Set type: proteins whose abundance changes after treatment with a compound
Resource: https://www.nature.com/articles/s41587-022-01539-0

Up-regulated or higher (144):
TGFB1I1 TCHP TMOD2 PLA2G6 H3C1 ANTXR1 MIIP SLC26A2 SPHK2 CMIP CMC2 HHEX SVBP DCUN1D1 LIPT2 ZMAT5 HIVEP3 ZNF367 TTN SEMA3A GRHL1 ZNF646 CADPS2 PPP1R26 THAP3
NKAPD1 MLF1 ZWINT TMEM64 UBE2W FBH1 SNRPC RCBTB1 BAIAP2 USP19 MED4 ZNF805 FRRS1 PWWP2B EIF2B4 DUSP14 ANKRD13D RNF181 ABITRAM PHF13 ZNF576 MACC1 IFIH1 TRIM62 TATDN2
BDH2 LCORL ZNF276 CELSR2 CAMK1 SLC25A46 NMU NFIB FBXW2 ADGRL1 CHRAC1 TMEM184A ADGRG1 NFKBIE PLXNB1 FOXO1 DPYD SLC41A1 MYO15A RNF130 GALNT11 PXDN TMEM38B BET1L GPANK1
TRIAP1 TLE1 KCTD13 VEZF1 STX1A ROBO3 F2RL1 PLEKHJ1 ASAP2 MBOAT2 PRRX2 ATXN1 BDNF CRYBG2 CERCAM ZBED2 PIP4P2 CREG1 POLR1D CHMP4A F3 CEP104 UBXN2A TYSND1 ZFP62
HBA1 XRCC5 DCAF4 SEZ6L2 LMOD1 TMPPE FAM117B MKRN1 ATL1 ZNRF1 FBRSL1 PXYLP1 SEMA6B WASF3 COL14A1 KDM4D PACS2 SELENOW PAIP2 ZBTB24 CCDC9B ZNF397 CCSER2 ARHGAP28 WTIP
ANKRD36 BTBD3 MPC2 HIVEP2 TMLHE RNF111 TIGD5 CRPPA DAP PHLPP1 RBPJL H1-2 HBS1L PET117 SAV1 CFAP410 AP1S2 FAT4 PRAME

Down-regulated or lower (148):
- ABCB4 (ATP binding cassette subfamily B member 4)
- AEBP2 (AE binding protein 2)
- AGPAT4 (1-acylglycerol-3-phosphate O-acyltransferase 4)
- ANKRD12 (ankyrin repeat domain 12)
- ANKRD22 (ankyrin repeat domain 22)
- ANTKMT (adenine nucleotide translocase lysine methyltransferase)
- AP5B1 (adaptor related protein complex 5 subunit beta 1)
- APOBEC3F (apolipoprotein B mRNA editing enzyme catalytic subunit 3F)
- ARHGAP22 (Rho GTPase activating protein 22)
- ARHGEF4 (Rho guanine nucleotide exchange factor 4)
- ATM (ATM serine/threonine kinase)
- ATP9B (ATPase phospholipid transporting 9B)
- ATXN1L (ataxin 1 like)
- BCL6 (BCL6 transcription repressor)
- BLZF1 (basic leucine zipper nuclear factor 1)
- BRK1 (BRICK1 subunit of SCAR/WAVE actin nucleating complex)
- C2CD3 (C2 domain containing 3 centriole elongation regulator)
- CALU (calumenin)
- CASP10 (caspase 10)
- CBFA2T2 (CBFA2/RUNX1 partner transcriptional co-repressor 2)
- CD99 (CD99 molecule (Xg blood group))
- CDPF1 (cysteine rich DPF motif domain containing 1)
- CELSR3 (cadherin EGF LAG seven-pass G-type receptor 3)
- CRADD (CARD and death domain containing adaptor protein)
- CTNND2 (catenin delta 2)
- DEAF1 (DEAF1 transcription factor)
- DEGS1 (delta 4-desaturase, sphingolipid 1)
- ENTR1 (endosome associated trafficking regulator 1)
- EPB41L4B (erythrocyte membrane protein band 4.1 like 4B)
- FBXL3 (F-box and leucine rich repeat protein 3)
- FBXL8 (F-box and leucine rich repeat protein 8)
- FBXO17 (F-box protein 17)
- FCSK (fucose kinase)
- FTH1 (ferritin heavy chain 1)
- GAB1 (GRB2 associated binding protein 1)
- GAS2L1 (growth arrest specific 2 like 1)
- GEMIN8 (gem nuclear organelle associated protein 8)
- GLT8D2 (glycosyltransferase 8 domain containing 2)
- GM2A (ganglioside GM2 activator)
- HINT3 (histidine triad nucleotide binding protein 3)
- HLA-F (major histocompatibility complex, class I, F)
- HMCN1 (hemicentin 1)
- HSBP1 (heat shock factor binding protein 1)
- IER3IP1 (immediate early response 3 interacting protein 1)
- IRGQ (immunity related GTPase Q)
- ITPRIPL1 (ITPRIP like 1)
- KDM5B (lysine demethylase 5B)
- KIAA0825 (KIAA0825)
- KLHL18 (kelch like family member 18)
- KMT2B (lysine methyltransferase 2B)
- LAMTOR2 (late endosomal/lysosomal adaptor, MAPK and MTOR activator 2)
- LGALSL (galectin like)
- LIME1 (Lck interacting transmembrane adaptor 1)
- LPIN2 (lipin 2)
- LRP10 (LDL receptor related protein 10)
- LRRC28 (leucine rich repeat containing 28)
- LYSMD2 (LysM domain containing 2)
- MDM2 (MDM2 proto-oncogene)
- MED19 (mediator complex subunit 19)
- METAP1D (methionyl aminopeptidase type 1D, mitochondrial)
- METTL25 (methyltransferase like 25)
- METTL26 (methyltransferase like 26)
- MEX3A (mex-3 RNA binding family member A)
- MOCS2 (molybdenum cofactor synthesis 2)
- MOSPD3 (motile sperm domain containing 3)
- MPHOSPH9 (M-phase phosphoprotein 9)
- MTFR1L (mitochondrial fission regulator 1 like)
- MYH4 (myosin heavy chain 4)
- NAT9 (N-acetyltransferase 9)
- NEB (nebulin)
- NEU3 (neuraminidase 3)
- NIN (ninein)
- NIPA1 (NIPA magnesium transporter 1)
- NLGN2 (neuroligin 2)
- NLRX1 (NLR family member X1)
- NR4A1 (nuclear receptor subfamily 4 group A member 1)
- NRM (nurim)
- NUDT8 (nudix hydrolase 8)
- ORMDL1 (ORMDL sphingolipid biosynthesis regulator 1)
- PAFAH1B2 (platelet activating factor acetylhydrolase 1b catalytic subunit 2)
- PARD6A (par-6 family cell polarity regulator alpha)
- PCSK5 (proprotein convertase subtilisin/kexin type 5)
- PDE8A (phosphodiesterase 8A)
- PDIA4 (protein disulfide isomerase family A member 4)
- PITPNM1 (phosphatidylinositol transfer protein membrane associated 1)
- PLAUR (plasminogen activator, urokinase receptor)
- PLEKHG5 (pleckstrin homology and RhoGEF domain containing G5)
- PLSCR3 (phospholipid scramblase 3)
- POLR2K (RNA polymerase II, I and III subunit K)
- PSEN1 (presenilin 1)
- PTPN18 (protein tyrosine phosphatase non-receptor type 18)
- PTTG1IP (PTTG1 interacting protein)
- RAB27B (RAB27B, member RAS oncogene family)
- RARA (retinoic acid receptor alpha)
- RBCK1 (RANBP2-type and C3HC4-type zinc finger containing 1)
- RINL (Ras and Rab interactor like)
- RNF220 (ring finger protein 220)
- RPE (ribulose-5-phosphate-3-epimerase)
- RSAD1 (radical S-adenosyl methionine domain containing 1)
- SARDH (sarcosine dehydrogenase)
- SCNM1 (sodium channel modifier 1)
- SETD9 (SET domain containing 9)
- SGCE (sarcoglycan epsilon)
- SLC10A4 (solute carrier family 10 member 4)
- SLC25A21 (solute carrier family 25 member 21)
- SLC35A5 (solute carrier family 35 member A5)
- SLC35C1 (solute carrier family 35 member C1)
- SLC35F3 (solute carrier family 35 member F3)
- SLC4A11 (solute carrier family 4 member 11)
- SLC71A2 (solute carrier family 71 member 2)
- SLX4 (SLX4 structure-specific endonuclease subunit)
- SMO (smoothened, frizzled class receptor)
- SPPL2A (signal peptide peptidase like 2A)
- SPTA1 (spectrin alpha, erythrocytic 1)
- SUGCT (succinyl-CoA:glutarate-CoA transferase)
- SYTL1 (synaptotagmin like 1)
- TASP1 (taspase 1)
- TBX3 (T-box transcription factor 3)
- TEC (tec protein tyrosine kinase)
- THAP9 (THAP domain containing 9)
- TLE5 (TLE family member 5, transcriptional modulator)
- TMEM179B (transmembrane protein 179B)
- TMEM260 (transmembrane protein 260)
- TNFRSF6B (TNF receptor superfamily member 6b)
- TNS1 (tensin 1)
- TOMM5 (translocase of outer mitochondrial membrane 5)
- TRIM29 (tripartite motif containing 29)
- TRIM8 (tripartite motif containing 8)
- TSKU (tsukushi, small leucine rich proteoglycan)
- TTLL4 (tubulin tyrosine ligase like 4)
- TULP3 (TUB like protein 3)
- TXNDC11 (thioredoxin domain containing 11)
- UBAP1 (ubiquitin associated protein 1)
- VMA21 (vacuolar ATPase assembly factor VMA21)
- WASHC4 (WASH complex subunit 4)
- WHAMM (WASP homolog associated with actin, golgi membranes and microtubules)
- WNT10B (Wnt family member 10B)
- YIPF4 (Yip1 domain family member 4)
- ZBTB25 (zinc finger and BTB domain containing 25)
- ZBTB49 (zinc finger and BTB domain containing 49)
- ZGRF1 (zinc finger GRF-type containing 1)
- ZNF410 (zinc finger protein 410)
- ZNF469 (zinc finger protein 469)
- ZNF564 (zinc finger protein 564)
- ZNF655 (zinc finger protein 655)
- ZNF761 (zinc finger protein 761)
- ZNF8 (zinc finger protein 8)
- ZNF823 (zinc finger protein 823)
